Organism: Homo sapiens
Source: Enrichr library LINCS L1000 Chem Pert Consensus Sigs
Set type: genes differentially expressed after treatment with a drug or compound
Resource: https://maayanlab.cloud/sigcom-lincs/#/Download

Up-regulated or higher (248):
ACKR1, ADARB1, ADGRA3, ADH1B, ADRB2, AEBP1, AHNAK2, ALDH3A2, ALDH3B2, ALG8, ALOX5AP, AMIGO2, ANKHD1, ANOS1, ANXA1, ANXA4, AQP1, AQP3, ASRGL1, ATP7A, AUTS2, BACE2, BEX1, BLNK, BPHL,
BTBD3, BTG3, C3, C4BPA, CAPN1, CAPN3, CAST, CBX1, CD36, CDC42EP3, CDH19, CDKN2A, CDS2, CEACAM6, CELSR1, CEP70, CHEK1, CHMP4A, CHST15, CLC, CLDN10, COBL, CPA3, CPD, CPM,
CRNKL1, CSNK1A1, CST6, CXADR, CYP4B1, DBF4, DCPS, DCT, DDX3Y, DEFB1, DIPK1A, DMBT1, DNAJC15, DTX4, EDNRB, EEF1D, EIF1AY, ELN, EMP2, EXPH5, EZR, F3, FAM13A, FASTKD3, FASTKD5,
FBLN1, FGFR3, FHOD3, FLRT3, FMO2, FOLR1, FRY, FUS, GNAS, GPM6A, GPM6B, GPR88, GPRC5A, HABP2, HAL, HK1, HMG20B, HMGB1, HMGN2, HNRNPM, HOXB2, HP, HSD17B4, HSPA8, IDH3B,
IFIT1, IGHMBP2, IGSF3, INPP4B, INSIG1, IRF4, ITGAE, JARID2, KAZN, KCNJ15, KCNS3, KDM3B, KDM5D, KIF20A, KRT5, KRT7, L1TD1, LAPTM4B, LIMCH1, LPCAT1, LPL, MAF, MAMLD1, MAOA, MAP2K6,
MATN2, MEIS1, MET, MFSD12, MID1, MLPH, MUC1, MUC16, MUC5B, MXRA5, NDUFS6, NEBL, NLGN4X, NLRP2, NR1H2, NSG1, NXF3, NXN, PAPSS1, PAXIP1, PBX3, PCNA, PCOLCE2, PELI2, PER3,
PIGA, PIR, PKP4, PLAT, PLCB4, PLP1, PLPPR1, PLSCR3, PMEL, POLA1, POLR2I, PRAME, PRG2, PRKAG2, PRODH, PRR15L, PTCH1, PTMA, PTPRZ1, PUDP, PVALB, RAB9A, RAI2, RCBTB2, REEP1,
RELN, RIPK4, RPS4Y1, RPS6KA5, S100A10, SCD5, SCGB1A1, SCGB1D2, SCGB2A1, SCGB2A2, SCN3A, SCNN1A, SEPHS1, SERPINA1, SFTPA2, SFTPB, SFTPC, SGMS1, SLC16A7, SLC23A2, SLC25A13, SLC34A2, SLC39A8, SLIT2, SLPI,
SNRPB, SNX11, SORL1, SPON1, SRD5A1, SSBP2, ST3GAL5, ST6GALNAC2, STK10, SYBU, TAF9B, TBCB, TCN1, TEAD1, TESMIN, TIAM1, TKTL1, TMC5, TMEM131L, TNFSF10, TOM1L1, TPPP3, TPSAB1, TPSB2, TRIM29,
TSC22D3, TSPAN12, TUBB2B, TXNIP, TYRP1, UAP1, UGT2B17, UGT8, UST, VDAC1, VDR, VIM, WFDC1, WFDC2, ZBTB18, ZDHHC11, ZNF211, ZNF264, ZNF304, ZNF395, ZNF551, ZNF586, ZW10

Down-regulated or lower (242):
ACAA1 ACSS3 ADAM28 ADAMDEC1 ADAMTS5 ADO AIM2 AKR1A1 AKR1B1 AKR1B10 ALAS2 ALDH1A1 ALDH2 AMDHD2 ANPEP APOBEC3B APOD APOE AREG ARHGAP6 ATG101 AZGP1 B2M BAG2 BANK1
BCL2 BGN BIN1 BSG CA2 CCK CCL19 CCL20 CCL5 CCN2 CCNB2 CD164 CD2 CDC20 CDC34 CEMIP CLIC3 CNIH3 CNPY2 COG5 COX7A1 COXFA4L2 CRK CSTB CTSA
CTSB CTSD CTSZ CTTN CXCL11 CXCL13 CXCL6 CXCL8 CXCL9 CYBA CYP11A1 DGKZ DLD DMTN DNAJA3 DNAJB2 DNM1L DUSP4 EDN3 EEF1A2 EFHD2 EGR3 EIF2D EIF5 EIF5A
ELK3 EMP1 EMX2 EOGT EPHA3 EPS8 ERG ETFA ETFB FABP4 FABP7 FDXR FHL2 FILIP1L FLNB FLT3 FOXJ3 FYB1 GALNT1 GAS1 GBE1 GLIPR1 GPX2 GREB1 GREM1
GRHL2 GZMA HBEGF HECA HHEX HMGA1 HOPX HTRA1 IARS2 ICAM2 IFNGR1 IFRD2 IGFBP2 IKZF1 IL2RG IL32 IL7R INHBA IRF8 ISG20 ITGAV JAK1 KCNE4 KLF10 KRAS
KYNU LGALS1 LGALS4 LMO2 LSM5 LTBR LY6D LY96 LYZ MAFF MAPKAPK2 MAST2 ME1 MGP MICAL2 MMP3 MMP9 MNAT1 MOXD1 MYBL1 MYBPC1 MYL6B MYO6 NCK2 NDN
NKG7 NPAS2 NPRL2 NPTXR NPY NSDHL NT5E NTRK2 NUPR1 NUSAP1 OPTN P4HTM PDE4B PDLIM5 PEX3 PHLDA1 PHLDA2 PHYH PIEZO1 PLOD2 PPM1H PRC1 PRDX2 PRF1 PRKACB
PRKAR2B PROM1 PRPF4 PRRX1 PRSS3 RAB25 RAB29 RFTN1 RGS4 RGS5 RNASET2 RND3 SCG5 SERPINE1 SERPINI1 SGK1 SH2B3 SIX1 SLC16A1 SLC35A3 SLC4A1 SLC6A8 SMAGP SMCO4 SNAP23
SNAP25 SNCA SOD2 SPINK2 SPRR2B SPRR3 SPRY2 SRPX2 STAP2 STK17A SULF1 TARBP1 TBC1D4 TBC1D9 TCEAL9 TCL1A TFEC TFF1 TFPI TGFB1 TLR4 TMED3 TMEM158 TMT1A TNFSF4
TPM2 TRPS1 TSPAN13 TSPAN5 TSPAN8 TSPYL1 TSPYL5 TST TXNDC9 UBE2E1 UCHL1 UNC50 UROD VAMP5 VCAM1 WASHC4 WTAP

Gene set: Dimethoxane
